CPC014 A549 24H-BRD-K79404599-10.0
Homo sapiens, Enrichr library LINCS L1000 Chem Pert

Set type: genes differentially expressed after treatment with a drug or compound
Resource: https://clue.io/

Up-regulated or higher (27):
ARL6IP4, ARSD, CHRD, COCH, DNAAF2, DZIP1, ERBB3, GHR, GUF1, HERC6, HNRNPA3, HUS1, IGFBP1, IGFBP2, ITGB5, JUN, LILRB3, NRP1, PDIA6, PPFIBP2, PTPN22, RAB3GAP2, SLC17A7, TALDO1, TANC2,
TCF3, TNFRSF25

Down-regulated or lower (35):
DAXX FDFT1 CRIM1 COX7A2 EML3 KPNB1 CHRNA4 ELK4 CLN3 B4GALT3 MTCL1 ERGIC3 ATF4 TAPBPL DENR CDHR1 CASKIN2 ALDOB HADHA CGREF1 ADRA1A AKT1 ZNF365 ABCC6 AKT3
CD81 RAC2 BCAT2 EPM2A AMZ2 GJD2 BCLAF1 EP300 IL16 CD63
